Organism: Homo sapiens
Source: Enrichr library Table Mining of CRISPR Studies
Set type: hits from tables of published CRISPR screens

Genes (12):
- CSN3 (casein kappa)
- CSN1S2BP (casein alpha s2 like B, pseudogene)
- ODAM (odontogenic, ameloblast associated)
- CSN1S2AP (casein alpha s2 like A, pseudogene)
- SMR3A (submaxillary gland androgen regulated protein 3A)
- SULT1D1P (sulfotransferase family 1D member 1, pseudogene)
- SULT1E1 (sulfotransferase family 1E member 1)
- PRR27 (proline rich 27)
- CSN2 (casein beta)
- CSN1S1 (casein alpha s1)
- SULT1B1 (sulfotransferase family 1B member 1)
- CABS1 (calcium binding protein, spermatid associated 1)

Gene set: Mammary csn pregnancy lactation extended, PMC5416830 (Table1)
Study: PMC5416830
